Organism: Homo sapiens
Source: Harmonizome dataset LINCS L1000 CMAP Signatures of Differentially Expressed Genes for Small Molecules
Set type: small molecule perturbation
Association: gene-small molecule associations by differential expression of gene following small molecule perturbation
Measurement: gene expression by L1000 assay

Increased expression (56):
1060P11.3, ARHGEF2, ASNS, ASS1, ATF3, BLNK, BST2, C5AR1, CBS, CD55, CD74, CLEC11A, CRISPLD2, CSTA, CYBA, CYP1B1, DEPTOR, EPRS1, GABRP, GARS1, HMOX1, IFITM1, IGHM, IGL, IGLL3P,
JCHAIN, LCN2, LUM, LYN, MMP7, MTHFD2, MX1, NQO1, OPHN1, PCCB, PCK2, PHGDH, PLAC8, POU2AF1, PSAT1, PYCR1, RUNX1, SERPINB1, SIK1, SLC5A6, SLC7A1, SLC7A11, SPINK1, STAT1, STC2,
TARS1, TCN1, TXNRD1, VAMP8, WARS1, XPOT

Decreased expression (45):
ALDOC, AQP1, ASPH, BNIP3, CA12, COL2A1, CXCL12, DPYSL3, EMP3, ENO1, F2R, FABP7, FGFR3, FSTL1, GARRE1, GGH, GJA1, GNG11, GPX3, HOPX, HSD17B11, IGF1R, ISOC1, LTBP1, MYBL1,
NFIB, NPRL2, PDGFC, PDLIM5, PEG10, PGK1, PLOD2, SMARCA1, SPARC, SPARCL1, SPRED2, TFPI2, TKTL1, TMEM176A, TSPAN5, TUBB6, VCAM1, VIM, VWF, WWTR1

Set: BRD-K87904882_chelerythrine chloride_A375_24_h_1.11_um
